Organism: Homo sapiens
Source: Harmonizome dataset CM4AI KOLF21J CRISPRi Gene Perturbation Atlas
Set type: gene perturbation
Association: gene-gene perturbation associations by differential expression of gene A following perturbation of gene B
Measurement: gene expression by RNA-seq

Increased expression (209):
OAS1, NCF1, RRAD, CPT1A, TUBB1, SHCBP1L, GPR20, ALPK2, TCAF2, PCDHB9, RXFP2, RNF17, ACTL10, RGS9BP, SYCP1, SYCP2, GUCA1C, HNF4A, TSSK4, HRH1, SLC39A4, SUSD2, BMP3, VCX, CSNK2A3,
HES2, CFAP54, FAM9C, LEP, SGCA, RASSF6, PRDM16, ACOT12, BIRC7, PTGFR, POSTN, HCST, FSCN3, ACVRL1, F2, HGD, IL23R, LOC124900192, SMIM35, FYB2, TEX55, H2BW1, CHCT1, CFAP157, CBLIF,
CFAP65, SMIM43, RAMACL, INSYN1, LOC107986837, CIMIP4, LY6S, CHLSN, ERLN, CPNE8-AS1, CIMAP1B, NPIPA6, PCDHGA9, ZAR1, FRK, GLIPR1L2, C1QTNF1, C1QL2, REC114, BHLHA9, THPO, C4orf17, IL16, RNF183, GATA6,
ZNF527, AANAT, TBC1D3L, KLHDC7B, ADRB1, ZNF441, TSPAN8, IMPG1, RHOXF2, MNX1, PRSS56, RSPH10B2, KLHL6, C11orf96, KRT222, HSPA1L, DGCR6, CDHR4, INHA, EFCAB3, CLDN34, PLA2G4E, LRRC32, HP, EDN1,
PCDHGB2, CCL27, DMRT3, EXTL1, HUS1B, TRIM50, BCL2A1, DAW1, CD24, MOG, LY6G6D, CNR2, ETV3L, SFTA2, GOLGA8M, TSPYL6, B4GALNT2, MCCD1, CCDC179, TEKT5, P2RX6, PROK2, KCNV1, TF, GFRAL,
GOLGA8R, ACSM1, TMPRSS12, OR5AC2, GCSAML, C17orf78, EPX, AOC3, MAEL, ANGPTL6, EIF3F, FGF17, LRRC31, ASAH2, PTGDS, MT1A, ANKRD30B, PIK3R6, MS4A10, CACNG3, MSLN, CLCA4, POU3F2, SLC23A1, SLC14A1,
TMEM101, ALPL, UBE2J2, NFE2L1, RPS9, CEPT1, NDUFV2, GLIPR2, PGBD2, RAB20, DCAF13, PEAK3, IGFL4, CDH6, RPS5, PSMD7, LAPTM4A, RPS24, GP1BA, DIO1, ACSL5, UBE2QL1, ADA, RPH3A, PRMT3,
KLRG1, GFUS, H3-3A, CHRNB4, POMC, ACKR2, ERAS, AURKAIP1, SVIL, HACD3, FAM181B, MAGED4, CNPY3, PXMP4, APOE, RPS15A, PLAG1, NT5C3B, ZNF280D, RLN2, SKP1, POU5F1, RABEP1, STK17B, CDC37L1,
ACAD8, MTFR2, CPT1C, CD200R1L, FLNA, VPS16, DOCK11, STAT4, GET1

Decreased expression (96):
CPED1 NAT16 ADH6 FPR1 SEMA7A WDR70 GGACT AKAP3 MR1 SLC28A1 PARP15 CYP3A43 RNF32 SPAG1 UPP2 CLCF1 TAS2R30 GPRASP1 ADAM29 ATP1A4 SLC22A25 MROH5 NFKBID FAM86B2 ZIC1
SERPINB4 RFPL3 H2BC13 CSP2 ADRA2A H2BC12 CAPN9 LDB3 JSRP1 NBPF10 GABRR1 CAGE1 MROH7 NALCN EPHX4 LDLRAD2 MOSPD2 TMEM144 PPM1H NOTCH2NLA LOC107985101 SCN1A SFXN2 NR2E3 CRLF3
HAUS3 BCORL1 WBP2 ARHGEF16 POU2F1 BDH1 SH3RF1 IAH1 PDSS1 HAUS6 ZNF688 SLC7A8 ARHGEF4 ITGA4 TXNIP BAALC MSR1 ZC3H13 ABHD10 SAP25 SLC1A2 LRRC7 BORA SYT1 ZNF513
TLK2 RAB40A ALG1L2 FERMT2 ASTE1 SENP8 ROBO1 MRAP2 KYAT1 BUB1B NIPAL3 GON7 CEP152 CAPRIN1 TACR3 RAF1 BCLAF1 STX5 EPN1 CSNK2A1 TLE3

Gene list: FDX1
ferredoxin 1. This gene encodes a small iron-sulfur protein that transfers electrons from NADPH through ferredoxin reductase to mitochondrial cytochrome P450, involved in steroid, vitamin D, and bile acid metabolism. Pseudogenes of this functional gene are found on chromosomes 20 and 21. [provided by RefSeq, Aug 2011] (NCBI Entrez Gene Database, 2230)
